Gene list: BRD-K35638681_-666_MCF7_24.0_h_10.0_um
Species: Homo sapiens
Database: Harmonizome dataset LINCS L1000 CMAP Signatures of Differentially Expressed Genes for Small Molecules
Set type: small molecule perturbation
Association: gene-small molecule associations by differential expression of gene following small molecule perturbation
Measurement: gene expression by L1000 assay

Increased expression (98):
- NELL2 (neural EGFL like 2)
- IER3 (immediate early response 3)
- FCGR1BP (Fc gamma receptor Ib, pseudogene)
- VCAN (versican)
- CYP2B7P (cytochrome P450 family 2 subfamily B member 7, pseudogene)
- NUCB2 (nucleobindin 2)
- GDPD5 (glycerophosphodiester phosphodiesterase domain containing 5)
- ANXA1 (annexin A1)
- HBE1 (hemoglobin subunit epsilon 1)
- ADM (adrenomedullin)
- GLRX (glutaredoxin)
- PBX1 (PBX homeobox 1)
- RBP4 (retinol binding protein 4)
- FAP (fibroblast activation protein alpha)
- SYNE3 (spectrin repeat containing nuclear envelope family member 3)
- SCGB1D2 (secretoglobin family 1D member 2)
- PRAME (PRAME nuclear receptor transcriptional regulator)
- NNMT (nicotinamide N-methyltransferase)
- CTSL (cathepsin L)
- 1060P11.3
- HEPH (hephaestin)
- ABCC3 (ATP binding cassette subfamily C member 3)
- APOL1 (apolipoprotein L1)
- VTCN1 (V-set domain containing T cell activation inhibitor 1)
- SAT1 (spermidine/spermine N1-acetyltransferase 1)
- CFB (complement factor B)
- UBE2L6 (ubiquitin conjugating enzyme E2 L6)
- STC1 (stanniocalcin 1)
- S100A8 (S100 calcium binding protein A8)
- COL4A5 (collagen type IV alpha 5 chain)
- ALDOC (aldolase, fructose-bisphosphate C)
- ENO2 (enolase 2)
- KRT81 (keratin 81)
- LIMCH1 (LIM and calponin homology domains 1)
- TSKU (tsukushi, small leucine rich proteoglycan)
- PFKM (phosphofructokinase, muscle)
- TPSAB1 (tryptase alpha/beta 1)
- S100A4 (S100 calcium binding protein A4)
- HK2 (hexokinase 2)
- DHRS3 (dehydrogenase/reductase 3)
- SLC6A8 (solute carrier family 6 member 8)
- C3 (complement C3)
- RHOBTB3 (Rho related BTB domain containing 3)
- LGALS1 (galectin 1)
- ZFP36L1 (ZFP36 like 1 zinc finger CCCH-type)
- SCGB2A1 (secretoglobin family 2A member 1)
- SCD (stearoyl-CoA desaturase)
- FADS1 (fatty acid desaturase 1)
- GPR161 (G protein-coupled receptor 161)
- GDF15 (growth differentiation factor 15)
- SCGB2A2 (secretoglobin family 2A member 2)
- TRIM2 (tripartite motif containing 2)
- ANGPTL4 (angiopoietin like 4)
- CA12 (carbonic anhydrase 12)
- PRSS8 (serine protease 8)
- PROCR (protein C receptor)
- IFI16 (interferon gamma inducible protein 16)
- PLAU (plasminogen activator, urokinase)
- WNT5A (Wnt family member 5A)
- GALNT6 (polypeptide N-acetylgalactosaminyltransferase 6)
- NTS (neurotensin)
- MYRF (myelin regulatory factor)
- FBLN1 (fibulin 1)
- MMD (monocyte to macrophage differentiation associated)
- GSDME (gasdermin E)
- FZD2 (frizzled class receptor 2)
- MSN (moesin)
- EPAS1 (endothelial PAS domain protein 1)
- HSPA2 (heat shock protein family A (Hsp70) member 2)
- CDKN1A (cyclin dependent kinase inhibitor 1A)
- MMP11 (matrix metallopeptidase 11)
- LAMB1 (laminin subunit beta 1)
- ADGRE5 (adhesion G protein-coupled receptor E5)
- NDRG1 (N-myc downstream regulated 1)
- PGM1 (phosphoglucomutase 1)
- ANXA4 (annexin A4)
- PAM (peptidylglycine alpha-amidating monooxygenase)
- AKR1C3 (aldo-keto reductase family 1 member C3)
- CD55 (CD55 molecule (Cromer blood group))
- SELENBP1 (selenium binding protein 1)
- SERPINA1 (serpin family A member 1)
- CEACAM6 (CEA cell adhesion molecule 6)
- TMSB15A (thymosin beta 15A)
- IGF2BP3 (insulin like growth factor 2 mRNA binding protein 3)
- NUPR1 (nuclear protein 1, transcriptional regulator)
- DDIT4 (DNA damage inducible transcript 4)
- LAPTM5 (lysosomal protein transmembrane 5)
- MLLT11 (MLLT11 transcription factor 7 cofactor)
- LOXL2 (lysyl oxidase like 2)
- PLAAT4 (phospholipase A and acyltransferase 4)
- XIST (X inactive specific transcript)
- LRRC15 (leucine rich repeat containing 15)
- FTH1 (ferritin heavy chain 1)
- SCPEP1 (serine carboxypeptidase 1)
- LOC100505650
- PLIN2 (perilipin 2)
- UCP2 (uncoupling protein 2)
- HMOX1 (heme oxygenase 1)

Decreased expression (35):
- ADI1 (acireductone dioxygenase 1)
- ATF1 (activating transcription factor 1)
- CALB1 (calbindin 1)
- CCNA2 (cyclin A2)
- CENPU (centromere protein U)
- CXCL12 (C-X-C motif chemokine ligand 12)
- CYC1 (cytochrome c1)
- DBF4 (DBF4-CDC7 kinase regulatory subunit)
- DDX3Y (DEAD-box helicase 3 Y-linked)
- DPH2 (diphthamide biosynthesis 2)
- EGR3 (early growth response 3)
- EIF1AY (eukaryotic translation initiation factor 1A Y-linked)
- ENPP2 (ectonucleotide pyrophosphatase/phosphodiesterase 2)
- FABP5 (fatty acid binding protein 5)
- GINS2 (GINS complex subunit 2)
- GRWD1 (glutamate rich WD repeat containing 1)
- ICAM3 (intercellular adhesion molecule 3)
- IFRD2 (interferon related developmental regulator 2)
- KDM5D (lysine demethylase 5D)
- LIG1 (DNA ligase 1)
- LRIG1 (leucine rich repeats and immunoglobulin like domains 1)
- MAF (MAF bZIP transcription factor)
- MCM4 (minichromosome maintenance complex component 4)
- MYCBP (MYC binding protein)
- ODC1 (ornithine decarboxylase 1)
- PEBP1 (phosphatidylethanolamine binding protein 1)
- PNN (pinin, desmosome associated protein)
- PPIF (peptidylprolyl isomerase F)
- RFC5 (replication factor C subunit 5)
- RPL37A (ribosomal protein L37a)
- RPS4Y1 (ribosomal protein S4 Y-linked 1)
- SCUBE2 (signal peptide, CUB domain and EGF like domain containing 2)
- TRIP13 (thyroid hormone receptor interactor 13)
- TSPYL5 (TSPY like 5)
- VRK1 (VRK serine/threonine kinase 1)
